3d EBU
Rattus norvegicus, Enrichr library TG GATES 2020

Set type: genes differentially expressed in rat or human cells and tissues after a compound
Resource: https://toxico.nibiohn.go.jp/english/

Genes (427):
Abca8, Abcb1a, Abcc3, Abhd1, Abhd2, Abhd3, Abhd5, Ablim3, Acaca, Acly, Acot2, Acsm2, Adamts1, Adipor2, Adra2b, Aebp2, Aen, Ago2, Akr7a3, Aldh18a1, Aldh1a1, Aldh1a7, Alkbh1, Ankrd24, Apela,
Apex1, Apoa4, App, Aqp7, Arhgef2, Arhgef28, Arl13b, Arl4a, Arl4d, Arl6, Arl6ip1, Arnt, Arpp19, Arsb, Asl, Asns, Tat, Atf4, Atf5, Aurka, Axin2, Baiap2l1, Bcl2l11, Bkgd, Bmf,
Bop1, Brk1, Bud23, C10h5orf15, C1qbp, C8h11orf65, Ca2, Ca3, Casp4, Cavin3, Ccdc167, Ccn2, Ccnb1, Ccng1, Cct8, Cdc73, Cdkn1a, Cds2, Cebpg, Cenpk, Cep152, Chac1, Chchd6, Chd1l, Chka,
Cited2, Cldn10, Clec4a2, Cmpk2, Cmss1, Cmtm6, Cmya5, Cobl, Cpq, Crem, Crym, Csrp1, Csrp2, Ctps1, Cxcl9, Cyb5b, Cyfip2, Cyp17a1, Cyp20a1, Cyp2j3, Cyp2t1, Cyp2u1, Cyp4a3, Cyp4v3, Cyp7a1,
Dapk1, Dcph1, Ddhd1, Ddi2, Ddit3, Ddit4, Ddx21, Dhdds, Dipk2a, Dmgdh, Dnaja3, Dsc2, Dtx3l, Dtx4, Dusp6, Ech1, Eci1, Edc3, Ednrb, Eef1e1, Efna1, Eif1ax, Eif2b3, Eif3g, Eif4b,
Elapor1, Enc1, Enpp3, Ephx1, Eprs1, Ero1a, Ets2, Exph5, Fasn, Fbxo30, Fgf21, Fhip2a, Fkbp5, Fmo5, Fzd4, G0s2, Gadd45a, Gar1, Gars1, Gart, Gas5, Gch1, Gcm2, Gdf15, Ggact,
Ghitm, Glrx, Gne, Gpatch4, Gprc5c, Grb10, Gskip, Gsta3, Gstm4, Gstt3, Gtf3a, Gtpbp2, H2AW, Hacl1, Hadhb, Hdac2, Hdc, Herpud1, Hes1, Hes6, Hexim1, Hnrnpa1, Hsdl2, Hyls1, Iars1,
Ier3, Ifi27l2a, Ifrd1, Ift25, Igfbp1, Igll2, Igtp, Il33, Il6r, Impdh2, Inhba, Inhbe, Ip6k2, Ipo4, Ipo5, Irgm2, Irs3, Kank2, Kif21a, Klf10, Klf3, Klf9, LOC100910424, LOC100912622, LOC102547700,
LOC102549726, LOC102552343, LOC102552369, LOC102554026, LOC102554796, LOC102555400, LOC102556004, LOC501038, Lox, Lpin1, Lrp5, Lrpprc, Lrrc8d, Lrrfip1, Lyrm2, Lyrm9, Lysmd2, Lysmd4, Lyz2, Mab21l3, Mars1, Mcm10, Mdm2, Med12, Mef2c,
Metap1d, Mfsd2a, Mgat4b, Mims2, Mmd2, Mnd1, Mpv17l, Mrpl24, Mrpl38, Mrps18b, Mrto4, Mt2, Mta3, Mtmr7, Mybbp1a, Myo5b, N4bp2l1, Naa10, Ncald, Nectin2, Nfe2l2, Nfia, Nfkbiz, Nfu1, Nifk,
Nle1, Nnmt, Nol8, Nop16, Npas2, Nqo1, Nr1i3, Nr3c1, Nrep, Nsun2, Nucleolin, Nupr1, Oaf, Odc1, Odf2l, Olr59, Onecut1, Onecut2, Osbpl3, Osgin1, Pabpc4, Parp9, Pcgf5, Pck2, Pcp4l1,
Pdcl3, Pdp2, Pgam5, Pgap2, Phgdh, Phldb2, Pik3c2g, Pklr, Pla2g12a, Plekha1, Pltp, Pno1, Pnpla3, Pold4, Polg2, Polr1f, Polr3g, Ppargc1b, Ppm1l, Pptc7, Prcd, Prcp, Prkab1, Prkaca, Proser2,
Prune2, Psat1, Psma7, Psmg2, Pter, Ptprf, Pygl, R3hdm2, Rab30, Rab40b, Ralgps2, Rangrf, Rb1, Rcan1, Rcc2, Reep6, Rexo2, Rgs3, Rgs5, Rnase4, Rnaseh2c, Rnf125, Rpf2, Rps27l, Rrp12,
Rtn4rl2, Rxrg, Sars1, Scarb2, Scd, Sdad1, Sdr39u1, Selenos, Serpina7, Setd4, Setd5, Sh3gl3, Shc4, Slc17a3, Slc20a1, Slc22a23, Slc22a8, Slc25a32, Slc25a33, Slc25a39, Slc25a48, Slc28a2, Slc2a5, Slc34a2, Slc38a2,
Slc3a2, Slc43a1, Slc4a4, Slc6a9, Slc7a1, Slco1a6, Smpd3, Smyd4, Snx10, Xdh, Sorl1, Spring1, Spsb1, Ssx2ip, St3gal1, Stac3, Stambpl1, Stard13, Stbd1, Stradb, Stx18, Sult2b1, TCPM1, Tef, Tfap4,
Thoc5, Thop1, Thrsp, TIC1, Timm8a1, Tiparp, Tkfc, Tle1, Tle3, Tma16, Tmcc3, Tmem120a, Tmem123, Tmem147, Tmem41a, Tmem41b, Tmem9, Tmt1b, Tnfsf13, Tom1l2, Tp53inp1, Trib3, Trim36, Trit1, Trub1,
Tsc22d1, Tsc22d2, Tsc22d3, Tsku, Tspan33, Tuba4a, Ube3al1, Ugt2b1, Ugt2b34l1, Umps, Unc5b, Vldlr, Wdr3, Wipi1, Xpnpep2, Xpot, Yars1, Ybx3, Zbtb18, Zdhhc23, Zfas1, Zfp202, Zfp354a, Zfp612, Znhit6,
Znrd2, Zpr1
